# TET2 (DataSet_03_270)

Organism: Homo sapiens
Source: KnockTF
Method: differential expression after knockdown or knockout of a transcription factor or cofactor; direction is not given

Most changed genes, in the source's order (500):
CLDN16, ACTG2, NRN1, A2M, SLC5A9, FLT1, VTRNA1-1, P3H2, SHISA3, NNAT, HLA-DRA, ZNF486, IL13RA2, LOX, ZNF826P, TCL1B, BHLHE40, SCG3, NFIA, LYVE1, GRPR, OR5P2, SNORA14A, ABCA1, DDIT4,
STAG3L4, ETS1, ADAMTS20, DPPA3, PFKFB4, PFKFB3, BAG2, NFIB, GPR50, DUSP6, TNMD, H2AC15, FOS, BHLHE41, ANXA3, RAB25, EHHADH, MAPRE3, TRIM22, SULT1C4, SLC38A5, FLI1, DNAH11, LRRTM3, ZNF257,
CDX4, PARP8, SPINK1, KCNRG, SNORA14B, RPL39L, PLXDC2, OC90, GREB1L, H2AC4, PTPRB, GLT8D2, LRRC39, FAM171A2, VIPR2, ZNF385D, TMEM106C, DPYSL5, HAS2, STC1, SNORD45B, SPATS2L, EFNA3, IFITM1, SYNPO2,
TSPYL5, ITGB8, NDUFB3, CMKLR2, LRFN5, SNORD59B, ELAPOR1, TNFAIP6, DRAP1, TSLIG3B, GRB14, OR5P3, SNORD104, AIG1, SEMA5A, RNF25, SNORD54, RSPH10B2, RWDD2B, GSTM3, DDAH1, ZNF737, ROMO1, CHAC1, BNIP3,
TRIM13, MME, CALB1, CASP8, NLRP4, HYLS1, SNORA9, SGMS2, CCS, LHX2, COX6B1, EDNRB, SLC16A2, CRYBB1, OPN3, PLOD2, GPM6A, PTPRU, SNORA60, MMP16, DDX25, SPINT1, RIMKLA, GAP43, FRZB,
MRPL46, RHOF, MPPED2, ATP7A, PTPRM, TMEM45A, MYB, CCND1, WWC3, ITGA5, SNORD115-5, RABGEF1, PCDHB17P, GNG11, SEPTIN3, SNORD53, DPP4, RNLS, SCRN3, PBX2, RBAK, SNORA20, RNF122, HLA-DMA, LRRC17,
DHRS11, HPGD, MAP2K5, LOC100128288, SPC25, NDUFA2, TLCD5, CAMK2D, KCND2, OVCH2, PLEKHO1, OVGP1, PCDHB3, ZNF90, EGR1, EDIL3, OLFM2, NRK, DUSP10, JUN, CYP2C18, SNORD36B, FOSB, C1S, CCL26,
VPS25, PYGM, ZP3, ARHGEF35, TRIM60, AMT, ARHGEF12, SNORD45C, DNAJC12, SNORD61, SLC6A6, SLC4A5, PPFIA4, KCTD7, PAK3, GET4, PAFAH1B2, VEGFA, LANCL1, LAMA2, ESRP1, ENTREP1, ZNF680, CLEC4D, ANKS6,
FLJ42393, RIPK1, HLA-DPB1, DTX2, AP2M1, MAL2, BARD1, SNORD116-21, STC2, ACBD7, PRNP, CCNG2, STMN2, SUN1, KLHDC8B, OR2A9P, SNORD115-1, CXCR4, RNASEH2B, ZNF442, SCG5, PEX11B, PCDH11X, SBDS, INSIG2,
COX8A, GUSB, BBS4, FKBP7, SERTAD4, KLHL4, CRABP1, ZNF578, GABRE, KDM3A, KLF7, TRPV1, USP18, MFAP3L, CREG1, GULP1, RXRG, KBTBD7, KIF1A, NGDN, FGF2, GRHPR, NELL2, PDE4B, COX19,
THYN1, THBS1, LCMT2, SAT1, NRSN2, HAND1, ACTN2, P4HA1, PCDH18, FAM162A, TSLIG2, COL18A1, LMO3, CLEC6A, SNORD109B, SLC25A38, SLC44A3, PLCL2, CR1L, TMEM126A, HLA-DQB1, GREM1, SERINC5, MIRLET7F1, STK39,
BOK, TPST1, ASL, EPHA3, CRCP, MAP3K13, ATP6V1G2, NMI, ZNF292, TPM2, MEIS2, SPMIP5, H2BC18, PPP2R5B, PRELID2, FAM120C, SEMG1, BID, NR3C1, STRA6, SMAD3, ZNF57, SLC9A7, TXNIP, BARX1,
EPB41L5, SNX10, TMEFF2, PEAK1, RIMS2, ACVR1, TMPRSS11E, GABRQ, RCOR2, HNRNPA2B1, ALDH7A1, OLIG3, SLC9A6, LRRN3, S100A16, RTP1, B3GALT1, SPOCK1, SATB2, DNALI1, TNIK, KBTBD8, CNKSR1, SDC2, LRP4,
RND1, HSPB8, NECAP1, ZNF93, PIK3AP1, POFUT4, CPXM1, EDF1, TNFAIP3, SNORA38B, RAD54L2, SNORA69, MEF2C, VMA22, SLC1A3, STAMBPL1, RIC3, RHPN2, MFAP1, ST3GAL3, PRORSD1P, SSTR1, SNORA67, CCDC124, HLA-DRB1,
MANSC1, SLC66A3, TMT1B, TKFC, MBD3L5, ARHGAP18, TRIM43B, COX6C, HK2, PPIL3, H2BC21, SEMA4A, ALDH16A1, TNFRSF11B, SPAG4, PLCD1, GATM, MRPL2, ACAD8, FIGN, KDM4D, SH3PXD2B, BIN1, PKIA, KLHL24,
GJA5, CDCA7, GJB7, PCDHB18P, SNORD116-18, CCNDBP1, RNF26, TYW1, SNORD64, LIN7A, WDR4, CAB39L, MAP2, CDH6, MIF, SAMTOR, MICA, DST, ZNF69, PDZD4, PFN2, PROCR, LIMK1, LACTB, TMEM31,
SYT13, PMFBP1, SLC47A1, PLLP, SELENOM, CABLES1, PDE3A, PARVA, PCDHB8, GGH, NKAIN1, CARD6, ARHGEF5, ZNF492, ANXA2P2, APOOL, F3, ZNF204P, TNFRSF11A, SRSF8, WDR76, YPEL1, SAMHD1, SCFD2, SNAP23,
TRA2A, COMMD2, PMP22, NMNAT2, EPCAM, CCNA1, CDKL4, GATC, PC, NAB1, PLIN2, PUS10, GLRA4, CD53, KRT10-AS1, SDHD, TYRO3, VPS8, ASB1, VAMP2, TRAF3IP2, HINFP, SNORD115-44, CCDC126, NEDD4,
SP140L, ISYNA1, MANEAL, B2M, CADM1, DYNC1I2, VGLL3, PSME2, PIGB, CLU, SNORA68, NRXN3, CPS1, ZNF273, BACE1, GPM6B, TGFBRAP1, SNORA19, ST8SIA4, PRDX5, SNX1, FOLR1, TOMM7, NIF3L1, SCP2,
FAH, POLG2, TBC1D3B, POSTN, GDF15, TP53BP1, NFE2L3, CLDN7, SNORD21, PYCARD, CFAP68, SRF, TBC1D3F, CKAP2L, HTR1D, RND2, TDRD5, HMBS, ADCYAP1R1, AAGAB, AGBL4, SNORD116-23, MYBL1, OS9, ALKBH7
